CRCGN012_HEPG2_24H:F15
Homo sapiens, Harmonizome dataset Carcinogenome Chemical Perturbation Carcinogenicity Signatures

adipamide 10.05 um perturbation at 24 h in HEPG2 (Carcinogenome)

Set type: small molecule perturbation
Association: gene-small molecule perturbation associations by differential expression of gene following small molecule perturbation
Measurement: gene expression by L1000 assay

Increased expression (44):
PPARG, MYLK, PPP1R13B, INPP4B, CXCL2, NUDT9, PHKG2, PRR15L, FOXO4, ADGRE5, ABHD6, NOL3, MOK, GSTZ1, SETD1A, PMM2, CNPY4, TIAM1, PHKA1, HYOU1, GPER1, RRS1, ELAVL3, FAM110D, PACSIN3,
IL1RAPL1, NOSIP, VPS45, ADGRD2, ADAMTSL2, IQCC, PCDHA10, DES, ZNF646, GNAI1, WIF1, TEX10, ST20-MTHFS, NMU, SEMA6C, FAM13A, UPK3B, PTPRS, TMEM41B

Decreased expression (29):
IARS2, CDC20, CDKN1B, VAT1, DNM1L, LDHD, ADI1, KDM3A, ST6GALNAC2, GOLT1B, TRIB3, ITFG1, TARBP1, FBXL12, OXA1L, PKIG, MVP, NRIP1, MYL9, SSBP2, KLHL21, RECQL, RNF19B, XAB2, XKR8,
NR1D1, CLEC2D, ZMIZ1, SLC35F2
